Gene list: CPC010 HEPG2 6H-BRD-A25170757-10.0
Species: Homo sapiens
Database: Enrichr library LINCS L1000 Chem Pert
Set type: genes differentially expressed after treatment with a drug or compound
Resource: https://clue.io/

Up-regulated or higher (85):
AAK1, ADAP1, ADH5, ADRB3, AKR1C2, ALDH3A2, ALOX5AP, ANK1, AOAH, APBA1, ATP6V0A1, ATP6V0C, ATP6V1C1, BATF, BAX, BBS10, BMP10, BMP3, BTF3P11, C1orf35, C6orf62, CA14, CACYBP, CALCRL, CCNB1,
CDC14B, CDH3, CHRDL1, CHRNA9, CIZ1, CLPX, CLTA, COCH, CYLD, CYP2E1, CYP51A1, DKFZP434A062, DLGAP4, DMPK, DMWD, DNMT3L, DNTTIP2, DRD1, DSG2, DTL, EHD2, EIF1AX, EIF4B, EP400, EPOR,
FAM120A, FJX1, FMO5, GFAP, GNB5, HFE, HIGD1A, HIGD1B, HIGD2A, HSPG2, IFNGR1, INO80B, INVS, LDLRAP1, LGI1, MFSD1, MINDY3, NAXD, NEU2, NOX1, NQO2, NR0B1, NR0B2, NR4A3, NRSN2,
NRTN, NUS1P3, PLXNA1, PPARG, RECK, RNF34, SMC1A, STX1A, TAX1BP1, TRPM3

Down-regulated or lower (60):
CCL18 HLA-DRA NRP1 PLK1 CLDN11 DDR1 FPGS ATRX REX1BD CDC14B MIS18A MYO1F PHC1 STAMBP CLEC16A CCL19 CACNA1I CA4 ACTN4 CCHCR1 IFNA2 COLGALT2 MAP3K3 APMAP IL13RA1
RENBP GTSE1 FAM234B EID1 ATG9A CTTN CD163 ENPP1 ADAM18 GMFB ITSN1 BGN BCLAF1 TSPAN4 HNRNPA3 ANXA11 ATP2A3 CREB3L1 LOC644450 BBS4 MLLT10 ATXN7L1 TMEM230 APAF1 GNAS
HDAC6 APOC4 ATP5MJ LRRC15 LINC01565 ATP6V1E1 ABHD2 CTDP1 ASB4 CARMIL1
